BRD-K97452545
Homo sapiens, Harmonizome dataset LINCS L1000 CMAP Chemical Perturbation Consensus Signatures

Set type: small molecule perturbation
Association: gene-small molecule associations by differential expression of gene following small molecule perturbation
Measurement: gene expression by L1000 assay

Increased expression (400):
GNAI2, CIRBP, ATAD3A, CSK, SNAPC2, SLC2A8, MBD3, PRDM12, RRP9, GFUS, NAP1L4, RECQL4, TOMM40, LIG1, RNF126, NCAPH2, FGF21, POLD2, RANBP3, TUBA3D, B4GALT2, TEDC2, MALL, ARF5, MZT2A,
MYDGF, ABCF3, ITPK1, DOC2B, PTPA, GJA8, BAK1, FASTKD4, RPS6KB2, WDR62, MGAT1, GPAA1, ZNF205, GFER, TWF2, OXCT2, PRSS22, CELP, FRS3, RRP1, CHMP1A, MYBL2, MAP3K10, NCAPH, MRPL12,
CCDC134, CHRNB2, CIB2, C1orf35, ETFB, RPS9, PVR, POMC, SLC25A10, RHOG, CASZ1, ACTL7A, SHARPIN, TPSD1, PAK4, EXOSC9, ACP2, BCORL1, CCDC85B, RRP7A, GPS1, NOC4L, POLD1, SSNA1, TBC1D22A,
ILRUN, U2AF1, SLC16A3, EPN1, CLN6, BLTP2, ARFRP1, SGTA, SIL1, NKIRAS2, CLDN15, HGH1, TM4SF20, CACFD1, MOSPD3, HIRIP3, STK11, COASY, USP5, RECQL5, PCDHGA9, CXCR3, NUDT1, SNF8, BOP1,
PSKH1, TNFRSF1A, OR1F2P, TUBGCP2, CCDC57, CD1B, GRIK5, ASIC4, CDHR5, NPM3, TNS4, COLGALT1, GAMT, VWA7, TCOF1, TUT1, TGM3, PPM1G, PDXK, GBX1, EDN2, PGPEP1, RASSF7, PNPLA2, KCTD17,
POU2F2, PEX10, ABCD1, GIT1, RBPJL, ZC3H3, VPS4A, IGFLR1, LIMK1, HSPBP1, CIC, TBL3, TRMU, LMF2, DKKL1, MUC6, TNFRSF13B, MED9, PADI1, GNB3, PRPF31, TRAPPC9, ABCB8, VRTN, APOA4,
RANGAP1, PSMD13, MPP3, TRAF2, AP1B1, PTGES2, DIO3, FUT1, MVP, POLR2E, INTS1, SLC25A22, TFPT, PLEKHJ1, U2AF2, PRDM8, NUP188, ADRA2B, TMED9, INE1, OSGIN1, ACTL7B, SLC22A14, INF2, MAGEB2,
BLMH, SLC7A10, DNASE1, AGER, OAZ2, RAB5IF, CD1A, CCDC9, CEACAM3, SIRT6, EIF2B4, ZNF324B, NRBP1, VIPR1, CD151, PKP3, CNP, TSSC4, SLC7A4, TSPAN4, YIPF2, DOHH, POP1, FAM168B, CPNE7,
HNRNPUL1, SLC5A6, TAOK2, UBE2S, RAB11B, KLHDC4, ALOX15, GPRIN2, ARPC4, UBN1, XRCC6, SLC35C1, MISP, FAM174C, ERCC1, POTEKP, ST3GAL4, PPP2R1A, BCL2L11, SLC13A4, ALS2CL, ASIP, GBX2, AAAS, PLPPR3,
NME1, GRTP1, CLPTM1, PRMT1, TPSAB1, MTCH2, PPP2R5D, ARPC1B, ARHGEF1, XRCC3, PRPF19, NECTIN2, CLSTN1, PBX2P1, LRP3, TP73, VAV1, AP2S1, P3H3, PRSS50, H1-2, KDELR1, AURKB, SBF1, SLC52A2,
PPP6R1, CRYBA4, ACTN4, CCT7, TSPAN1, CFD, BRME1, GUCA1B, KRT3, ZNF696, CIDEC, IMPDH2, OGFR, ARPC5L, ESPL1, REX1BD, FKBP6, POMT2, GAA, KRT83, FURIN, EML3, MLN, AGPAT2, PSPN,
CBX6, CCT8L2, GCAT, PSAP, ADAMTS13, DOK3, NUCB1, SLC6A11, LTBP4, SCMH1, TOR3A, CACNA1G, HNF1B, GHSR, PPP6R2, NECAB3, PYCR3, HMX1, GP1BB, DAPK3, KIR2DL1, CALB2, MLXIPL, ZNRF4, OPRD1,
TMEM59L, SURF2, APEH, ASH2L, FUT2, EML2, S1PR4, USP39, TCIRG1, KMT2D, AVP, FUT3, XYLB, SELENOW, ILK, PRSS21, SLC6A7, TTLL12, SH2D2A, GAS2L1, SDK2, ZNF771, EVX1, BAIAP2, ZMIZ2,
ZNF821, MMP17, AP2M1, USF2, HSF2BP, PKMYT1, TECR, PRR34, MASP1, MT1G, NFKBIL1, CLUH, ATP5F1E, TRPM4, MATN4, POLR2I, KIF1C, TGM2, GTF2F1, DHX34, GAS8-AS1, PES1, LRCH4, PITX3, POLE,
SLC1A7, PRKACA, CRYBG2, JAG2, CLCN2, EGFL7, ARHGDIA, ARL6IP4, PHLDA3, GUCY2D, NELFB, SYMPK, LCN1, RHBDD3, CNN2, GRK1, NTSR1, RETSAT, NDUFS6, PPIG, MYL9, DCTN1, PROP1, TAF15, ACR,
GSDMD, EMX1, GP9, URM1, PPDPF, PMEPA1, ADM2, GLB1, ADRM1, TMEM160, OBP2A, KLK13, XRCC1, PPP1R14B, MAPKAPK2, AAMP, EEF1D, CELA3B, GIPC1, TSEN34, KIF25, XAB2, CHRNG, SCAMP3, SIVA1

Decreased expression (166):
TMEM50A, GPATCH2L, SLC39A6, AK5, MICU2, ITGA4, RB1CC1, RNF44, ALG13, CASD1, MSH3, PTER, SCAF8, PCDH17, KLHL3, ZNF12, DNAJC16, PEX1, FKTN, ARPP21, CDK7, RGN, GNA14, LOC730101, TOGARAM1,
MRPS30, ANKRA2, DENND4A, NAA35, TSC22D2, ZNF529, ITGA1, ZBTB1, SLC38A2, AGTPBP1, SNTB1, LRCH1, FZD4, SRPK1, ZMYM5, STS, ATRX, LTN1, PPP2CA, OGT, ZNF195, RNF139, ACAD8, SETD6, HSPA12A,
NR2C1, CYP39A1, BTG1, DEPTOR, DELE1, AZGP1P1, LONP2, SF3B1, SPRY1, ZNF443, STK38L, ITPR1, MED21, CEP83, SPIN1, DIS3, PAM, ADPRM, MED17, CNOT8, NFASC, STX6, TLR3, SMAD5, XPOT,
RAP2B, CXCL10, GTF2B, NAV2, FNBP1, GUCY1B1, PTEN, PPFIA4, TMED7, WDR19, TRIM22, MAN1A1, TCTN1, TBC1D12, ZNF271P, ANO3, STAM, FBXO28, TOX, MYLIP, TOPORS, GOLGA5, PIKFYVE, GCLC, ZNF141,
TRMT11, YTHDF3, GNPAT, PHACTR1, ADGRL2, PIK3C3, KMO, FANCL, SLC25A46, ARMCX1, TMOD2, TUBGCP4, ZSCAN32, ITGAM, CLK4, TRDMT1, BNIP3L, MLLT3, MCCC2, PARP8, SKIC3, STC2, SCAMP1, SLC17A1, ZNF140,
PRUNE2, FMR1, BLTP3B, KCNAB1, NEK1, SLC9A7, PKN2, SOS1, RWDD3, RSRP1, ETFA, TAF9, PCLAF, SMG1, AMPD3, PAIP1, METTL18, SPATA7, TRA2A, NINJ2, TMEM242, ZNF345, GOLPH3L, DLG2, ADAM23,
IL20RA, GAL3ST4, ATXN7, APOOL, CCN3, PIBF1, AP1AR, UBR2, DNM1L, CALCOCO1, RUFY3, PTPRC, DNAJC12, WDFY3, NRIP3, HADHB
